Organism: Homo sapiens
Source: Enrichr library LINCS L1000 Chem Pert
Set type: genes differentially expressed after treatment with a drug or compound
Resource: https://clue.io/

Up-regulated or higher (86):
- ABCA5 (ATP binding cassette subfamily A member 5)
- ABCA6 (ATP binding cassette subfamily A member 6)
- ADH5 (alcohol dehydrogenase 5 (class III), chi polypeptide)
- ADM (adrenomedullin)
- AKIRIN2-AS1
- AKR1A1 (aldo-keto reductase family 1 member A1)
- ALDH7A1 (aldehyde dehydrogenase 7 family member A1)
- ALG12 (ALG12 alpha-1,6-mannosyltransferase)
- APOE (apolipoprotein E)
- ARHGAP28 (Rho GTPase activating protein 28)
- ARHGEF15 (Rho guanine nucleotide exchange factor 15)
- ARIH1 (ariadne RBR E3 ubiquitin protein ligase 1)
- ASAP3 (ArfGAP with SH3 domain, ankyrin repeat and PH domain 3)
- ATF1 (activating transcription factor 1)
- ATF5 (activating transcription factor 5)
- ATP1A1 (ATPase Na+/K+ transporting subunit alpha 1)
- ATP2C1 (ATPase secretory pathway Ca2+ transporting 1)
- ATXN2L (ataxin 2 like)
- BHLHE40 (basic helix-loop-helix family member e40)
- CA4 (carbonic anhydrase 4)
- CARMIL1 (capping protein regulator and myosin 1 linker 1)
- CCDC40 (coiled-coil domain 40 molecular ruler complex subunit)
- CDC14A (cell division cycle 14A)
- CEBPD (CCAAT enhancer binding protein delta)
- CEP85 (centrosomal protein 85)
- CLDN15 (claudin 15)
- COL4A3 (collagen type IV alpha 3 chain)
- COMT (catechol-O-methyltransferase)
- CORO1A (coronin 1A)
- CRTC3 (CREB regulated transcription coactivator 3)
- CRY2 (cryptochrome circadian regulator 2)
- CSF2RA (colony stimulating factor 2 receptor subunit alpha)
- CYP3A43 (cytochrome P450 family 3 subfamily A member 43)
- CYP51A1 (cytochrome P450 family 51 subfamily A member 1)
- DCAF11 (DDB1 and CUL4 associated factor 11)
- DDX31 (DEAD-box helicase 31)
- DKK3 (dickkopf Wnt signaling pathway inhibitor 3)
- DLEC1 (DLEC1 cilia and flagella associated protein)
- DNAH3 (dynein axonemal heavy chain 3)
- DNAI2 (dynein axonemal intermediate chain 2)
- DNAJC6 (DnaJ heat shock protein family (Hsp40) member C6)
- DPM2 (dolichyl-phosphate mannosyltransferase subunit 2, regulatory)
- DUSP22 (dual specificity phosphatase 22)
- EDA (ectodysplasin A)
- EHMT1 (euchromatic histone lysine methyltransferase 1)
- EIF1AX (eukaryotic translation initiation factor 1A X-linked)
- EMG1 (EMG1 N1-specific pseudouridine methyltransferase)
- ENTREP3 (endosomal transmembrane epsin interactor 3)
- ESR1 (estrogen receptor 1)
- ETF1 (eukaryotic translation termination factor 1)
- FAM149B1 (family with sequence similarity 149 member B1)
- FAM153A (family with sequence similarity 153 member A)
- FBXL12 (F-box and leucine rich repeat protein 12)
- FOXC2 (forkhead box C2)
- FRMPD1 (FERM and PDZ domain containing 1)
- FUBP1 (far upstream element binding protein 1)
- FUT9 (fucosyltransferase 9)
- GAPDH (glyceraldehyde-3-phosphate dehydrogenase)
- GINS3 (GINS complex subunit 3)
- GPR22 (G protein-coupled receptor 22)
- GRIK1 (glutamate ionotropic receptor kainate type subunit 1)
- H2BC8 (H2B clustered histone 8)
- H4C4 (H4 clustered histone 4)
- HDAC6 (histone deacetylase 6)
- HEMK1 (HemK methyltransferase 1, mitochondrial release factors N(5)-glutamine)
- HNRNPH3 (heterogeneous nuclear ribonucleoprotein H3)
- HSD17B11 (hydroxysteroid 17-beta dehydrogenase 11)
- IKBKB (inhibitor of nuclear factor kappa B kinase subunit beta)
- IKBKE (inhibitor of nuclear factor kappa B kinase subunit epsilon)
- LRPAP1 (LDL receptor related protein associated protein 1)
- NAV2 (neuron navigator 2)
- NNT (nicotinamide nucleotide transhydrogenase)
- NOS3 (nitric oxide synthase 3)
- NPHP4 (nephrocystin 4)
- OR2B2 (olfactory receptor family 2 subfamily B member 2)
- PPIL2 (peptidylprolyl isomerase like 2)
- PTK2B (protein tyrosine kinase 2 beta)
- RRN3 (RNA polymerase I transcription factor RRN3)
- SLC14A2 (solute carrier family 14 member 2)
- SMNDC1 (survival motor neuron domain containing 1)
- SPAG7 (sperm associated antigen 7)
- TBXA2R (thromboxane A2 receptor)
- UBE2C (ubiquitin conjugating enzyme E2 C)
- VAV3 (vav guanine nucleotide exchange factor 3)
- ZNF148 (zinc finger protein 148)
- ZWINT (ZW10 interacting kinetochore protein)

Down-regulated or lower (16):
- MYO1F (myosin IF)
- MAPKAPK2 (MAPK activated protein kinase 2)
- JMJD6 (jumonji domain containing 6, arginine demethylase and lysine hydroxylase)
- IL6 (interleukin 6)
- C2CD2 (C2 calcium dependent domain containing 2)
- TFDP1 (transcription factor Dp-1)
- EED (embryonic ectoderm development)
- ECD (ecdysoneless cell cycle regulator)
- ZNF79 (zinc finger protein 79)
- GFI1B (growth factor independent 1B transcriptional repressor)
- ZNHIT6 (zinc finger HIT-type containing 6)
- CAB39 (calcium binding protein 39)
- STAT5B (signal transducer and activator of transcription 5B)
- TERF2IP (TERF2 interacting protein)
- GNPDA1 (glucosamine-6-phosphate deaminase 1)
- DMAC2L (distal membrane arm assembly component 2 like)

Set: CPC020 PC3 6H-BRD-K06009608-10.0
